Med1 Necessary Cardiac Function GSE84160 1
Mus musculus, Enrichr library RNAseq Automatic GEO Signatures Mouse

Study: GSE84160
Set type: genes differentially expressed between conditions of a GEO RNA-seq study

Up-regulated or higher (250):
6430548M08Rik, Aars1, Abcg2, Ace, Acot9, Acta1, Actn1, Adam9, Adamts2, Adamtsl2, Aff4, Agfg1, Akr1a1, Anxa5, App, Arf2, Arf3, Arf4, Arfip1, Arhgap1, Arhgap23, Arid5a, Arpc5, Atosb, Atp13a3,
Atxn1l, Azin1, B4galt5, Bax, Bcar1, Bgn, Bltp3b, Bop1, C1qtnf6, Cacnb3, Cald1, Calm1, Carhsp1, Ccdc136, Cd63, Cdc42bpa, Cdc42se1, Cdkn1a, Ces5a, Chpf, Chsy1, Cilp, Clic1, Cltb, Cnn1,
Cnn2, Col16a1, Col4a5, Col5a2, Col8a1, Cox19, Cpne2, Creb3, Creb3l2, Csnk1g3, Ctsz, Cttn, Cyria, Cyrib, Dab2ip, Dapk3, Dpysl3, Dstn, Eef1a1, Efhd2, Eid1, Eif6, Eln, Elovl1, Etf1,
F2r, Fads3, Fam13b, Fam168a, Fat1, Fbln2, Fhl1, Fstl3, Gmfb, Gnao1, Golim4, Gpx1, Gpx3, Gtf2b, Hectd2, Hmgn3, Hsp90aa1, Hspa1l, Hspb1, Iah1, Igf1r, Igf2bp2, Igfbp7, Ilk, Itga5,
Itgav, Jpt1, Kctd10, Kif5b, Kirrel1, Large1, LHFP, Litaf, Lmcd1, Lmna, Lox, Loxl1, Loxl3, Lta4h, Ltbp2, Ltbp3, Mafk, Maged1, Manbal, Map1a, Mapk12, Mapre1, Marchf3, Mcam, Med15,
Mfap4, Mfge8, Mib1, Mical2, Mindy3, Mllt11, Mmp23, Morn4, Mr1, Mrc2, Msn, Msrb3, Mtpn, Mybpc2, Myh10, Myl6, Myl9, Myo1c, Nckap1, Nppa, Nptxr, Nrip3, Osbpl5, Otulin, Pafah1b2,
Pakap, Pals1, Pam, Parva, Pcolce2, Pdlim1, Pdlim3, Pdlim7, Pdpk1, Pfkp, Piezo1, Pik3r3, Pip5k1a, Plagl1, Plp2, Pmepa1, Polr2a, Pon2, Postn, Ppfibp1, Ppme1, Ppp1r12a, Ppp1r15a, Prelid1, Prkab2,
Prkag2, Prkci, Prnp, Psmc4, Ptpn1, Qsox1, Rab31, Rasl11b, Rbp1, Rcan1, Reep3, Rexo2, Rgs11, Rhbdf1, Rhoc, Rhod, Rnd1, Rnf103, Rnf19a, Rnf19b, Ro60, Rras, Rras2, Rtn4, S100a11,
Samd4, Selenow, Sh3bp5l, Slc39a13, Slc3a2, Slc6a8, Slc7a5, Snx7, Sparc, Spata13, Spry1, Sptan1, Srxn1, Svep1, Synm, Taf13, Tax1bp3, Tbx20, Tgfb2, Tgfb3, Tgfbr1, Tgm2, Thbs4, Timp2, Tln1,
Tlr4, Tmem43, Tnfrsf12a, Tor1aip2, Tpd52, Tpm2, Trim47, Tspo, Tssc4, Ttll7, Ubtd1, Ubxn4, Uchl1, Uck2, Unc5b, Vcf1, Vgll3, Wdr1, Wls, Xpnpep1, Zkscan5, Zmat3, Zpr1, Zwint, Zyx

Down-regulated or lower (250):
Tecr, Hs3st1, Stard8, Acsl1, Rab3a, Pank4, Abca12, Fam78a, Slc2a4, Lmo7, Dld, Phkg1, Atpaf1, Ak1, Mcee, Cacna1c, Mtres1, Gcdh, Stard7, Vtn, Dele1, Gpt2, Gpcpd1, Adra1b, Dbh,
Egln1, Ndufb2, Kcnj11, Lrtm1, Gm18666, P2ry1, Metap1d, Med16, Slc25a4, Schip1, Gpr155, Mb, Mrpl55, Asb15, Abcc9, Coq9, Tfpi, Pgm2, Klhl38, Lrrc15, Slc25a13, Fastk, Ndufs1, Lamb3, Hook1,
Ndufs4, Mtfp1, Atp5pb, Adamts7, Dnajc28, Galm, Cmbl, Kcnip2, Fhod3, Mterf2, Svip, Crhr2, Cngb3, Fhl2, Cep68, Grb14, Grsf1, Ppip5k2, Ablim2, Mkks, Ryr2, Pygo1, Ctla4, Nr0b2, Oxld1,
Ptgr3, L2hgdh, Mrps35, Tmem82, Mylk4, Gmnn, Abcb10, Lclat1, Rpl3l, Pdk2, Ppp1r3a, Ndufs7, Mavs, Pm20d2, Tmem25, Plxnb1, Cacng6, Slc25a34, Gpr157, Asb14, Slc26a6, RP23-220F20.2, Hdac11, Hspa12a, Rap1gap2,
Abhd18, Ndufb10, Adi1, Ccdc12, Fam131a, Mrps16, Dipk1b, Txlnb, Wnk2, Pcca, Myzap, Mlf1, Inppl1, Il10rb, Mfap3l, Plekhh1, Rilpl1, Gid4, Dgat2, Timm21, Dusp18, Clec3b, Pygb, Tango2, Lpin1,
Gja1, Kcnj3, Entpd5, Irf2bp2, Ivns1abp, Hrc, Hhatl, Tmem94, Mims1, Stk39, Mrpl18, D2hgdh, Cmya5, Adck1, Flad1, Aldh5a1, Rxrg, Grhpr, Tmem201, Mcrip2, Tppp, Lyrm7, Cox7b, Fmc1, Crip2,
Adhfe1, Pln, Ptcd3, Mdh1, Phyhd1, Cux2, Pank1, Tcea3, Sirt3, Asb2, Dhrs11, Ift81, Whrn, Ptcd2, Gpt, Mid1ip1, Gstk1, Tnni3k, Myh7b, Lpl, Itgb6, Agl, Kcnn1, Ogdhl, Aqp4,
Cpeb3, Carnmt1, Lrrc3b, Nqo2, Adsl, Gpr22, Tmem65, Ppfibp2, Fndc5, Bcl2l13, Fitm2, Rhbdl3, Dcun1d2, Cdnf, Fkbp4, Gm7889, Drc8, Vdac3, Yipf7, Pitpnc1, Samm50, Echs1, Herpud1, Syt7, Mccc2,
Acad11, Nexn, Ubac1, Mmp15, Fitm1, Slc29a2, Abcb8, Etfb, Arhgap20, Sirt5, Corin, Pfkfb2, Slc47a1, Ptgr2, Ccdc141, Slc4a3, Zfyve21, Trim7, Ca14, E2f6, Pdha1, Doc2g, Siae, Nit2, Lrrc14b,
Klhl33, Tnfaip8, Hopx, Tars3, Pgap2, 2310061I04Rik, Acaa2, Spag7, Pde1c, Rnf207, Gal3st3, Adh5, Mpped2, Pptc7, Fdft1, Bckdhb, Gramd1b, Nmnat1, Art1, Trmt5, Ppargc1a, Sdhb, Atp2a2, Isca1, Tnni3
